Organism: Homo sapiens
Source: Harmonizome dataset Tahoe Therapeutics Tahoe 100M Perturbation Atlas
Set type: drug perturbation
Association: gene-drug perturbation associations by differential expression of gene following drug perturbation
Measurement: gene expression by RNA-seq

Increased expression (100):
FBN1, KCNMA1, FNDC3B, SOD2, AKT3, UBC, LOXL2, PSD3, SBF2, ATP13A3, OGA, DPYSL3, COL1A2, OPTN, SQSTM1, IQGAP1, GPC6, KLF7, ESYT2, TNFRSF10B, POLR2A, ABCA1, GLS2, CD109, YWHAQ,
AUTS2, WDFY1, GOLGA4, ADAM17, KDM3A, P4HA1, NAV2, PLEC, MEF2A, NFAT5, NT5C2, ARRDC3, MLLT10, STC1, DLG1, SMG1, RNF145, SH3BP5, MYH9, HIP1, HELZ, CYLD, TRPM7, NHS, UAP1,
DSCAM, SSBP2, ITGB1, TSC22D2, AVL9, FHIP1A, DCBLD2, C1GALT1, UBE2O, TENT4A, SEPTIN9, FMNL2, ANKRD33B, TNIP1, USP12, FLNB, TMOD1, TRA2A, SDC4, RNMT, DCAF6, NAMPT, DPYSL2, SLC22A23, EGLN1,
C1D, DENND4C, YEATS2, SKIC3, ERO1A, XPO1, PDK3, FNBP1L, MARCHF6, NOS1AP, MIMS1, NFIX, DENND4A, APP, ZNF207, HUWE1, UBE2H, COL3A1, UBE2E1, TFG, MAP3K2, SPAG9, RNF24, ZNF148, HBP1

Decreased expression (100):
VIM TMSB10 IGFBP3 CDH13 ADAMTS6 SPARC PODXL MT2A MAP1B AKAP12 KCNQ5 FN1 SERPINE1 LOX COL5A1 SUCNR1 CACNA2D3 ABI3BP SLC39A11 CSTB EGFR B2M NAV1 LMNA PRSS23
AHNAK DIRAS3 S100A10 TPM4 EFNA5 POTEF SAMD9 PLAT CALR RIGI HLA-B IFITM3 MX2 HSP90B1 PTMA S100A6 ASPH CANX TUBB4B RPS6KA2 MEIS2 FSTL1 HSP90AA1 MACF1 SLC38A1
S100A11 LRRC17 FLT1 FRMD4A SP100 HSPA5 TFPI DGKG ALCAM CAVIN1 CD44 PBX3 TPM1 IFIT3 SORBS2 MBNL1 HS3ST3A1 TPT1 IFITM1 TAGLN2 CYTH3 RPL35A FTL SEC61G PLXNA2
ABL2 COL8A1 PKM ISG15 SPDL1 ZC3HAV1 PGK1 HLA-C RPL37A ITGA2 CUX1 ANKRD11 RPL36 CDC42EP3 LRRFIP1 CCND1 PFN1 EXT1 RPS24 IFI6 SH3KBP1 TMSB4X CD59 PCDH7 MYL12A

Set: Nevirapine_A-172
Nevirapine perturbation in A-172 cell line (Tahoe Therapeutics)
